Gene set: Striatum RNA M38 Module (Plum1) PMID26900923
Species: Homo sapiens
Database: Enrichr library HDSigDB Human 2021
Study: PMID:26900923
Set type: gene signatures collected for Huntington's disease research
Resource: https://www.hdinhd.org/

Genes (338):
AAGAB, ACBD3, ACIN1, AFDN, AGFG1, AHCTF1, ALS2, AMMECR1L, ANKIB1, ANKRD12, ANKRD17, AP1G1, AP5M1, ARFGEF1, ARID2, ARL5B, ARMCX3, ASCC2, ASCC3, ATAD2B, ATAD3A, ATAD3B, ATAD3C, ATP11A, ATP6V0A1,
ATP7A, ATRIP, AVL9, BCL2L13, BDP1, BEND4, BRD3, CAMSAP2, CASP8AP2, CASTOR2, CASTOR3P, CBLL1, CBLL2, CCAR1, CCDC93, CCNT1, CDADC1, CDK13, CEP120, CHD1, CHD2, CHUK, CIAPIN1, CLIP1, COG3,
CRAMP1, CREB1, CREBBP, CRKL, CRNKL1, CSNK1A1, CYS1, DDX46, DENND5B, DESI2, DHX29, DIAPH1, DNAJC14, DRD3, DUSP5, DYNC2I1, EDEM3, ELOVL6, ENTPD7, EP300, ETV3, EXOC8, EYA3, FAM13C, FAM193A,
FAM53C, FAM91A1, FBXO28, FBXO3, FEM1B, FER, FGD1, FGD6, FHIP2A, FN3KRP, FOXJ3, FSD1L, G2E3, GAK, GCC1, GFPT1, GGPS1, GIGYF2, GPAT4, GPATCH1, GPBP1L1, GPR107, GPR17, GTF2I, GTF3C4,
HCFC2, HCRTR2, HECTD4, HERC4, HIPK3, HPS5, IARS1, IFT54, IGDCC3, IKZF5, INTS10, IPMK, JMY, KANSL1, KAT14, KCTD10, KCTD20, KDM5B, KLHL18, KPNA6, KSR1, L3MBTL3, LARP1, LATS1, LIMS1,
LONRF2, LPCAT1, LRCH3, LRRC58, LRRFIP1, LSM12, LUC7L, MAP3K5, MARF1, MCMBP, MEAF6, MED1, MED13, MIER3, MIR377, MON2, MSH6, MTRF1L, N4BP2L2, NAA15, NAA16, NCBP3, NEK10, NFYA, NKTR,
NOC3L, NOL10, NPLOC4, NSD3, NUFIP2, NUP205, NUP50, NUP58, NUP98, OSBPL11, OSGIN2, PACRGL, PAG1, PAK2, PAQR9, PASK, PAXIP1, PCDH17, PDE7A, PELP1, PHF2, PHF3, PHF8, PHIP, PIK3C2A,
PIK3R5, PNPT1, POC5, POM121, POM121B, POM121C, PPIG, PPP1R13L, PPP4R2, PPP6C, PPP6R3, PRICKLE2, PRKAB2, PRKAR2A, PRP4K, PTCHD4, PTPN13, PTPN2, PUM1, PUS7, PXK, RAB3GAP1, RAB3GAP2, RAF1, RANBP6,
RBFOX2, RBL2, RBM27, RBM5, RBSN, RFX7, RGS17, RIC1, RIMS4, RINT1, RNF121, RNF146, RNF19A, RNF20, RNF24, ROCK1, RPGRIP1L, RPS6KB1, RSBN1, RSBN1L, SCYL2, SEC23IP, SEC24A, SEC24B, SENP6,
SETD1B, SFPQ, SHANK2, SLC30A5, SLC38A12, SLC7A1, SMAD1, SMC3, SMCHD1, SNAP23, SNAPC1, SNX27, SOCS6, SOS1, SOS2, SPAST, SSH2, ST7L, STAT3, STAT6, STK35, SURF6, TADA2B, TAF2, TARS1,
TASOR2, TBC1D19, TENT4B, TENT5A, TEX261, TEX50, TMEM67, TMEM74, TMTC3, TOGARAM1, TP53BP1, TRAF3, TRAF6, TRAPPC11, TRIM65, TSC22D2, TSTD2, TTC13, TTC21B, TTPAL, U2SURP, UBAP2, UBAP2L, UBE3B, UBR2,
UBR4, UBR5, UBXN4, UBXN7, UGGT1, USP37, USP4, UTP6, VCPIP1, VEZT, VIRMA, VPS37A, WAPL, WDCP, WDR26, WDR3, XPO1, XYLB, YLPM1, YTHDF2, YY1, ZBTB41, ZBTB44, ZC3H13, ZCCHC2,
ZCCHC8, ZDBF2, ZDHHC23, ZDHHC5, ZFAT, ZFYVE16, ZNF107, ZNF117, ZNF208, ZNF235, ZNF263, ZNF324, ZNF324B, ZNF326, ZNF397, ZNF410, ZNF449, ZNF48, ZNF490, ZNF493, ZNF516, ZNF592, ZNF595, ZNF600, ZNF708,
ZNF716, ZNF718, ZNF726, ZNF728, ZNF729, ZNF732, ZNF790, ZNF800, ZNF880, ZNF90, ZNF91, ZNF99, ZUP1
